BRD-K74632893
Homo sapiens, Harmonizome dataset LINCS L1000 CMAP Chemical Perturbation Consensus Signatures

Set type: small molecule perturbation
Association: gene-small molecule associations by differential expression of gene following small molecule perturbation
Measurement: gene expression by L1000 assay

Increased expression (216):
IPO5, GLO1, MALT1, ATP2C1, TFDP1, RAB27A, PBRM1, RSU1, IL4R, TRIP11, COPS2, ZC3H13, BECN1, PALLD, SRPK1, PLAA, GM2A, SMC4, CRLF1, TIAL1, MYCBP2, KPNA3, TRIM13, MAPRE1, ITGBL1,
LTBP1, UGGT2, FAM149A, U2SURP, MYO10, FNBP1, IDE, KIF2A, EIF2S2, GCLM, UPF3A, UBXN4, FAM171A1, PRUNE1, CSNK1A1, ANKRD17, FOXJ1, LGR5, PTPN12, LMO7, KIT, ZNF43, TRAK2, PUM3, PTTG1IP,
SEPTIN11, TMEM43, SENP6, CDK2AP1, MPHOSPH10, GCNT1, CDC5L, GRSF1, CAPRIN1, CEP55, CCDC6, RRP1B, RRAGA, FCHSD2, BACE1, GFPT1, LTA4H, TMEM131L, VRK2, GALNT1, SEC24B, TEKT2, UBL3, GMPR2, RNF6,
INTS6, PRRX2, BARX1, CCNG1, TCERG1, E2F5, CD2AP, NAA50, USO1, CDK8, TASOR, ALMS1, BLTP3B, SMC2, TOP1, FARP1, DYRK1A, TBC1D4, CPD, CBFB, PHF10, EXTL2, COMP, HDAC2, DDX46,
TP53BP2, ZFR, BICD2, PRDM10, TOX3, NUP205, OSBPL11, CCL14, MTDH, PIK3R4, CTNNAL1, ST7, ZNF106, FBXL2, FBXO42, PRSS23, VAMP7, PSIP1, WEE1, SMC6, TJP2, DRC11, ADRB3, ITGB2, PTBP3,
POGK, JCAD, CAPN1, AFG2B, PAPPA2, BORA, CDC16, ABITRAM, COPB1, DCTD, MTO1, EPHA2, SAA4, TTC27, SLC39A6, CPSF7, CDC37L1, CENPE, CDC50A, LMNB2, TACSTD2, SON, CYFIP1, RBM7, ALX1,
FOLR1, ANKRD12, SMARCA5, CRH, ARSB, KHNYN, TWSG1, CCT6A, LRBA, NAXD, ZDHHC18, DNAJC13, RIPK2, CACNA1H, NINJ2, EIF4H, BPIFA1, SLC9D1, CFAP45, UFL1, CLDN4, ROCK1, DDR1, SF3B4, METAP2,
SMC3, AKAP5, DNAAF5, SATB1, PSME4, SLC37A1, BCKDHB, ATM, BCL7B, ATP2B4, DPP3, UPK1B, TRMT11, PDE1B, RYK, ERCC6L, DNAI7, ENTREP3, CAPN3, SORBS2, CCDC33, ZC3H7A, HEBP2, IBTK, USP16,
UCHL5, VPS26C, ARHGAP26, USP34, MED17, ARCN1, TRIM24, POLR2B, ACTR2, ARHGAP19, UAP1, LIG4, NEDD4, TJP1, SUPT20H, BUB1B

Decreased expression (230):
DNPEP, CDHR5, LAMC3, EXT1, MT1F, OCEL1, MT1E, MT1HL1, NRBP1, HESX1, MT1H, CTSA, FANCA, ARHGEF3, ERI3, PCSK5, CYP17A1, DENND2A, TMUB2, NFYC, GPRASP3, MFSD11, SEZ6L2, NDUFA9, PDZD2,
ADAP2, CDHR2, LMBR1L, TFAP2C, HIF1AN, ZNF212, SDC3, VSIG10, LAPTM4A, NRXN2, POLR3G, PPARD, ZNF79, LAMB4, RNF187, BORCS6, TXNL4B, MAP3K12, U2AF2, SI, CNTN1, DENND5B, ZNF362, PRR15L, ACADS,
ATP6V0D1, BDNF, MT1G, ZSCAN2, TAF13, SAP30BP, ZP2, ZNF440, ZNF821, ZSCAN9, HDHD3, HOXD1, NME1, NAPA, KLHL28, CTSF, LTBP4, INSL3, HSD17B2, OPRPN, LRP1B, STK10, HSPBAP1, FKBP1A, PTPRH,
SOX18, SPINK2, FDXR, SERPINA5, BTBD18, MAP3K9, FAABTP, TRIM9, ZBTB24, HAUS7, ZMAT5, GRIA3, PMCH, NOVA2, GAA, ORC6, LACTB2, TUBB4A, ATP9A, MAPK8IP3, LAGE3, PHACTR4, TWIST1, NIPSNAP3B, ANXA9,
TRAPPC6A, GRM7, ZNF223, SLC3A1, DCXR, TMEM160, NRXN1, CARD10, HTR1A, HSD11B2, RNFT2, KRT85, NPPB, STXBP5L, SNRPN, EDEM2, MKKS, CD72, RBFOX1, SHC3, CEP112, CYTH4, SEC61G, TACO1, MCUR1,
NOVA1, LGALSL, COX4I1, RTL8A, FLCN, KRT8, POU3F2, POLR1B, ITIH5, NT5DC2, HMGCL, FGF12, TUBA1B, APRT, ATP8A2, KDM4B, C10orf88, RAE1, AKR7A3, SFRP5, STOML1, KCNIP1, CYBC1, TAC1, MATN2,
PTPRG, JPT1, CYP4F2, PCLO, GCAT, OCM2, RTN2, PPIP5K1, ATG3, GPR19, PNLIPRP2, LGALS3BP, TUBG2, NUCB1, KRTAP2-4, CFDP1, REX1BD, ZNF160, RPGRIP1, NRIP3, CRYBB1, ABHD4, EN2, GFOD1, DNMT3L,
TEAD4, NDP, GUSB, RIMS2, DSTYK, SNCG, CHODL, GLOD4, KCNA1, NAT8B, RUNX1T1, GMPPA, TMEM53, NAA10, KBTBD11, SLC67A1, VIPR1, EPHX1, AP2S1, CADPS, CCNJL, CAMTA2, ARMC7, REEP1, ADAM17,
POLR2J2, GAS2L1, DNAJC22, DGKA, PTMA, ANAPC2, ZNF419, NUP214, ETV5, SGCG, HOXD3, PTCH1, SPATA7, ANGEL1, EEF1A1, CHMP1A, EIF3L, NPTX2, CA4, SIN3B, BCAP31, UNG, ZNF611, PCK1, PRR5,
ATP6V0E2, PRR13, MAP3K3, L1TD1, MTARC2
